Organism: Homo sapiens
Source: Harmonizome dataset NIBR DRUG-seq U2OS MoA Box Gene Expression Profiles
Set type: drug perturbation
Association: gene-drug perturbation associations by differential expression of gene following drug perturbation
Measurement: gene expression by RNA-seq

Increased expression (1):
- RPL23 (ribosomal protein L23)

Set: CA-75-HA22_0.01uM
Dose=0.01uM, Sns-032, CDK9 Inhibitors;CDK2/Cyclin E Inhibitors;CDK7 Inhibitors targeting CCNE1, CDK2, CDK7, CDK9, CCNA1, CCNE2 (Novartis, 3025986)
Link: https://pubchem.ncbi.nlm.nih.gov/compound/3025986
